Gene list: BRD-A11678676_Wortmannin_PC3_6.0_h_10.0_um
Species: Homo sapiens
Database: Harmonizome dataset LINCS L1000 CMAP Signatures of Differentially Expressed Genes for Small Molecules
Set type: small molecule perturbation
Association: gene-small molecule associations by differential expression of gene following small molecule perturbation
Measurement: gene expression by L1000 assay

Increased expression (34):
MAFB, IGFBP7, COL1A1, MAP7, CYTIP, BGN, PDLIM5, VCAM1, FHL1, NPC1, KLF6, EZR, AQP1, CDKN1A, PPARD, INHBA, LXN, MAP1LC3B, MAN2A1, HBP1, COL4A2, COL4A1, CXCL5, IER3, GRB10,
DSP, HECA, ITGBL1, 1060P11.3, HMOX1, VCAN, PTGS2, SRGN, TCIRG1

Decreased expression (53):
ABCE1 ADH5 ADORA2B AK2 ALDH3A2 AURKA CCNA2 CCNB2 CDC20 CDC42EP3 CDKN3 CENPA CFAP20 CHPT1 CIAPIN1 CTPS1 CYCS DLGAP5 ECI2 FAM216A GEMIN6 GMDS HSPA1A KIF20A KPNA2
KRT5 MCAM MLEC MRPL3 MSLN NOP16 ODC1 PHB1 PPIH PRPS2 PTTG1 RPIA RRM2 RRS1 SFN SKP2 SLC25A32 SORL1 SRSF7 TFRC TMEM45A TMPO TOX TSEN2 TSPAN8
UBE2S WDR12 WDR3
